Up-regulated Genes In Cortex Of 10 Mon HD Q175 Mice Vs Q20 PMID26900923
Mus musculus, Enrichr library HDSigDB Mouse 2021

Study: PMID:26900923
Set type: gene signatures collected for Huntington's disease research
Resource: https://www.hdinhd.org/

Genes (698):
Tm7sf3, Spsb1, Atxn1l, Afmid, Atg9b, Rhou, Vps8, Lrrn3, Gid4, Chuk, Ankrd13a, Maoa, Mtdh, Pofut1, Scaper, Mybpc1, Trub2, Parp12, Stag2, Pcdhb19, Zmynd11, Erap1, Limk2, Galnt6, Sertad2,
Npat, Onecut2, Rab9b, Capn10, Fbxo21, Rabgap1, Dennd1a, Fgd3, Gne, Usp47, Ttc9, Eloa, Gclc, Glra3, Osbpl5, Armcx4, Ptpa, Ttc17, Edil3, Flii, Fancg, Wdr41, Zfp92, Tgm3, Ranbp17,
Stk3, Ddx21, Gng3, Ewsr1, Rnaseh2b, Gnl3l, Hspa13, Sphkap, Pml, Tmem252, Trim71, Mturn, Zbtb39, Fech, Apod, Pcnx4, Chdh, Timm22, Nf1, Lcp1, Zkscan1, Sema6a, Ublcp1, Tob2, Peg13,
Pcdhgb2, En2, Foxo4, Dact1, Tnfrsf13c, Ftsj3, Zscan18, Kif11, Dennd3, Acot7, Scart1, Gpkow, Ada, Tfr2, Wdsub1, Robo2, Stat6, Dpysl5, Rad18, Lama4, Clip3, Adgrb3, Hp1bp3, Tmem43, Prune2,
Palld, Polr3b, Nde1, Eya4, Klf3, Plxnb3, Vps35l, Sync, Gosr1, Atxn7l1, Stmn2, Mri1, Cadps, Pkd1l3, Neo1, Tmod3, Gapdhrt2, Sh3yl1, Pcdhgb6, Ppp1r15a, Wnt3, Nagk, Cep164, Epm2a, Sec23b,
Pola2, Chm, Gnptab, Ppp1r14c, Sirt1, Lrp1b, Pcdh10, Ifit3, Tatdn2, Gpd1l, Tmem200c, Arfgap3, Evi2a, Dgka, Optn, Rrm1, Lin28b, Emilin2, Fgfr4, Stimate, Myt1, Zcchc12, Slc6a15, C7, Slc25a12,
Fbxw8, Col5a3, Ubr1, Psmb8, Csf1, Efhc2, Lgals8, Pask, Cracd, Zhx1, Lonrf2, Asl, Rtkn2, Anln, Senp1, Tal1, Psmd1, Hbp1, Dop1a, Csrnp3, Nif3l1, Sephs1, Letm2, Phf20, Dennd5a,
Atp10b, Samhd1, Ankrd27, Cited2, Ctxn3, Tmcc3, Xpo6, Klc1, Phf2, Irf7, Abcd4, Cbx4, Gak, Fus, P4ha3, Rnf130, Acy3, Scrn1, Lmbr1l, Hira, Myo1e, Depp1, Fahd2a, Cnnm3, Pou4f1,
Kptn, Ralbp1, Hspa8, Ptpn20, Arl5c, Tlk1, Fhl1, Slc19a3, Slamf8, Fkbp14, Dclk2, Rapgef6, Mms22l, Sat2, Bbx, Vps11, Pole, Tuba1a, Ccdc85a, Rimklb, Snd1, Carhsp1, Plagl2, Mid2, Smc1a,
Slc45a3, S100b, Cyria, Plb1, Mapk8ip2, Ifit2, Psme1, Racgap1, Rrp15, Meis1, Kiz, Nop14, Cidea, Qser1, Kbtbd7, Anapc1, Adamts20, Snx27, Cadm3, Myl6b, Galnt13, Mir22hg, Ankrd44, Dlx4, Tcerg1,
Echdc2, Scg5, Clcn3, Hpgd, Cdh18, Exd1, Zfand2a, Washc5, Met, Eml1, Cyp27a1, Paxip1, Prkdc, Il17rb, Oxsr1, Tet2, Cwc25, Col12a1, Slitrk5, Enpp4, Flnc, Anxa5, Tmem278, Ern2, Cdkl3,
Zfhx4, Xaf1, Rc3h2, Map4k4, Atad2b, Kidins220, Cdh2, Npc1, Cep120, Mob3b, Zbtb4, Foxm1, Polr2a, Dennd4a, Alg9, Flot1, Trpv2, Miga1, Strn, Ncoa1, Fgf1, Tmc3, Isy1, Pcdh15, Abca7,
Rgs13, Satb1, Coro7, Pced1a, Zmpste24, Folh1, Sema3e, Dnase1l1, L1cam, Masp1, Nalcn, Plekhm3, Sema3a, Dbndd1, Man1b1, Setd6, Nipal3, Fbxl5, Enpp6, Fnip2, Wdr62, Tbc1d22b, Fsbp, Raf1, Scml4,
Cbx8, Nudt4, Inpp1, Tcp11l2, Tmem63c, Klhl5, Cdc45, Skap2, Tprn, Tro, Cyb5r2, Dgkd, Rit2, Bfsp1, Mybl1, Gosr2, Nup133, Itgam, Arhgef10, Samd9l, Suv39h1, Pkd2, Flot2, Nfya, Trip4,
Bex6, Maf1, Cntn6, Top3a, Trak2, Ipo13, Fam117b, Def8, Rubcn, Prss16, Fam124a, Lad1, Rbms1, Mmab, Antxr2, Cenpl, Anapc2, Mecp2, Pcdh11x, Prpf40a, Cdh10, Mir100hg, Tbc1d20, Elac1, Rnf31,
Ms4a1, Slc38a1, Dnajc14, Pcdha7, Ehbp1, Gpatch2l, Hhip, Tph2, Sfrp1, Pdzrn4, Insm1, Adcyap1, Snx11, Psat1, Slc1a6, Sbf2, Uba1, Fundc2, Marcks, Gng12, Cblb, Rev3l, Emd, Sap30l, Relch,
Armcx5, Slc44a2, Fam13b, Taok3, Nfe2l3, Abcb6, Phc1, Cep152, Dmrt2, Pak2, Mfsd6, Acot10, Islr2, Bub3, Atat1, Hgsnat, Marchf8, Tmcc2, Drc4, Ocm, Gab2, Gprasp2, Clcn6, Grid2, Chd3,
Sf3b3, Qsox1, Fah, B4galt5, Maged2, Rgmb, Ric8a, Zfp28, Trpc1, Avl9, Mynn, Capn5, Mast1, Bean1, Aim2, Chml, Adgrg2, Ercc3, Ddb1, Myo16, Tgs1, Anapc5, Mlh3, Kiss1r, Onecut1,
Xpa, Usp25, Efnb2, Nap1l3, Smyd4, Kif1a, Tbkbp1, Crybb3, Btf3, Cerox1, Gprasp1, Cldn14, Dhx57, Cpox, Dubr, Cpne8, Slc14a1, Srsf6, Hsp90ab1, Tada2b, Rad21, Morf4l1, Taf4b, Arhgap17, Epc1,
Vasp, Got1, Nploc4, Lama2, Mme, Itk, Hnrnph2, Csmd3, Cdyl, Cxxc4, Gart, Niban1, Kmt5b, Dnm1l, Dgke, Telo2, Cilk1, Prrg1, Gsx1, Armcx1, Stx12, Myo1c, Disp2, Grk4, Fem1a,
Cybc1, Il12rb1, Thsd7a, Pafah1b3, Ss18l1, Pcyt1b, Htr5a, Amfr, Trim32, Adnp, Pogz, E2f3, Socs2, Chtf18, Ncoa2, Igsf10, Lrig2, Nbea, Cct3, Nfxl1, Lctl, Clpb, Bcl2l11, Arl4c, Eda2r,
Cep170, Cert1, Kif16b, Plpp2, Rufy3, Spock3, Pcdhga11, Tmem196, Thbs2, Tmem8b, Apold1, Asxl3, Ccdc136, Rapgef1, Riok1, Rbm12, Phf3, Rab5b, Pik3cd, Nup93, Gpr85, Elavl3, Snx12, Tm9sf3, Dnajc27,
Ccnl1, Cog1, Fam120c, N4bp2l1, Msh2, Cep135, Rhbdd1, Chl1, Cd200, Stim1, Otud7b, Papln, Cyp4x1, Hook2, Tmprss7, Trmt2b, Fat4, Magee1, Mx2, Rspo3, Med23, Ankfy1, Ercc5, Exoc2, Tjp2,
Jakmip3, Wdr6, Jakmip1, Mctp1, Cdh15, Pde1c, Stam2, Ddx25, Rdx, Hsdl1, Tarbp1, Ddx5, Fam219b, Dcc, Pax2, Chrnb2, Dhrs1, Cav2, Srsf12, Rsrc1, Tmem165, Col6a2, Gng11, Nphp1, Parp4,
Tcf12, Zcchc14, Enkur, Aatf, Rgsl1, Pld2, Rnasel, Rcc1, Dpysl3, Pcdhb3, Gng4, Rc3h1, Trnau1ap, Tbc1d2b, Usp11, Scn7a, Cr1l, Ambra1, Sav1, Fam149a, Fry, Gns, Prdm8, Prpsap1, Gdi1,
Stil, Ncoa6, Dnajc6, Npbwr1, Bag2, Wt1, Brip1, Cul4a, S1pr3, Pnma3, Aff4, Prkacb, Ptpdc1, Klhl1, Nol11, Grk6, Zmat1, Hmg20a, Clvs2, Ppef1, Mamld1, Lats2, Wiz, Sfmbt2, Hcn3,
Coro1c, Grb14, Pcdhgb7, Acox3, Tpk1, Dapk2, Tmprss5, Sv2a, Hspb3, Tbata, Rlim, Trip12, Dock9, Snx4, Usp48, Sstr1, Samd14, Fancc, Sgsh, Vash1, Ntsr1, Narf, Nudcd3, Wdr59, Slc26a11,
Fibin, Arsb, Crmp1, Fgf10, Prkaa1, Gjb1, Pcdhga10, Astn1, Cog5, Chrna4, Fam53c, Pcdhga9, Edem1, Ddx3x, Hnrnpl, Ctdp1, Tpx2, Fkbp1b, Iah1, Atg2b, Slc7a8, Phf1, Spop
